# Lipoic acid_MIA PaCa-2

Organism: Homo sapiens
Source: Harmonizome dataset Tahoe Therapeutics Tahoe 100M Perturbation Atlas
Set type: drug perturbation
Association: gene-drug perturbation associations by differential expression of gene following drug perturbation
Measurement: gene expression by RNA-seq

Lipoic acid perturbation in MIA PaCa-2 cell line (Tahoe Therapeutics)

Increased expression (100):
- DST (dystonin)
- POTEF (POTE ankyrin domain family member F)
- P4HB (prolyl 4-hydroxylase subunit beta)
- PSD3 (pleckstrin and Sec7 domain containing 3)
- TXNIP (thioredoxin interacting protein)
- CAPRIN2 (caprin family member 2)
- KTN1 (kinectin 1)
- PCBP2 (poly(rC) binding protein 2)
- EZR (ezrin)
- PTPN12 (protein tyrosine phosphatase non-receptor type 12)
- WWTR1 (WW domain containing transcription regulator 1)
- PRELID2 (PRELI domain containing 2)
- DPYD (dihydropyrimidine dehydrogenase)
- KMT2E (lysine methyltransferase 2E (inactive))
- HSP90B1 (heat shock protein 90 beta family member 1)
- RAB27B (RAB27B, member RAS oncogene family)
- AKAP9 (A-kinase anchoring protein 9)
- CCNL1 (cyclin L1)
- SLK (STE20 like kinase)
- PHLDA1 (pleckstrin homology like domain family A member 1)
- SMYD3 (SET and MYND domain containing 3)
- RAD51B (RAD51 paralog B)
- FOSL1 (FOS like 1, AP-1 transcription factor subunit)
- VMP1 (vacuole membrane protein 1)
- SRSF11 (serine and arginine rich splicing factor 11)
- BIRC3 (baculoviral IAP repeat containing 3)
- CALD1 (caldesmon 1)
- NPAS2 (neuronal PAS domain protein 2)
- GPRC5A (G protein-coupled receptor class C group 5 member A)
- APLP2 (amyloid beta precursor like protein 2)
- BCAR3 (BCAR3 adaptor protein, NSP family member)
- MSN (moesin)
- RNF213 (ring finger protein 213)
- ENO2 (enolase 2)
- ASPH (aspartate beta-hydroxylase)
- EIF2AK2 (eukaryotic translation initiation factor 2 alpha kinase 2)
- MKI67 (marker of proliferation Ki-67)
- UBXN4 (UBX domain protein 4)
- PLEKHA4 (pleckstrin homology domain containing A4)
- HLA-A (major histocompatibility complex, class I, A)
- TNFRSF6B (TNF receptor superfamily member 6b)
- TP63 (tumor protein p63)
- OPTN (optineurin)
- SYNE2 (spectrin repeat containing nuclear envelope protein 2)
- DDX17 (DEAD-box helicase 17)
- XPO1 (exportin 1)
- BRD2 (bromodomain containing 2)
- VEGFC (vascular endothelial growth factor C)
- SHC1 (SHC adaptor protein 1)
- SLC20A1 (solute carrier family 20 member 1)
- FXR1 (FMR1 autosomal homolog 1)
- ADAM10 (ADAM metallopeptidase domain 10)
- SRRM2 (serine/arginine repetitive matrix 2)
- ECPAS (Ecm29 proteasome adaptor and scaffold)
- BIRC2 (baculoviral IAP repeat containing 2)
- BCAS3 (BCAS3 microtubule associated cell migration factor)
- F2R (coagulation factor II thrombin receptor)
- VEGFA (vascular endothelial growth factor A)
- NCEH1 (neutral cholesterol ester hydrolase 1)
- SMC4 (structural maintenance of chromosomes 4)
- LUC7L3 (LUC7 like 3 pre-mRNA splicing factor)
- CENPF (centromere protein F)
- ESYT2 (extended synaptotagmin 2)
- CEP128 (centrosomal protein 128)
- KPNA4 (karyopherin subunit alpha 4)
- ANKRD36 (ankyrin repeat domain 36)
- FERMT1 (FERM domain containing kindlin 1)
- DDX41 (DEAD-box helicase 41)
- SYAP1 (synapse associated protein 1)
- CUBN (cubilin)
- SLCO1B3 (solute carrier organic anion transporter family member 1B3)
- NFKBIA (NFKB inhibitor alpha)
- P4HA1 (prolyl 4-hydroxylase subunit alpha 1)
- PDE4D (phosphodiesterase 4D)
- USP11 (ubiquitin specific peptidase 11)
- NDRG1 (N-myc downstream regulated 1)
- COPA (coat protein complex I subunit alpha)
- EXOC4 (exocyst complex component 4)
- MBNL1 (muscleblind like splicing regulator 1)
- PDE10A (phosphodiesterase 10A)
- GRIPAP1 (GRIP1 associated protein 1)
- SRPK2 (SRSF protein kinase 2)
- ANKRD12 (ankyrin repeat domain 12)
- SETX (senataxin)
- PPFIBP1 (PPFIB scaffold protein 1)
- SKIL (SKI like proto-oncogene)
- PGM3 (phosphoglucomutase 3)
- DEK (DEK proto-oncogene)
- EIF4G1 (eukaryotic translation initiation factor 4 gamma 1)
- NT5E (5'-nucleotidase ecto)
- MYH10 (myosin heavy chain 10)
- BLTP1 (bridge-like lipid transfer protein family member 1)
- ACBD3 (acyl-CoA binding domain containing 3)
- GOLGB1 (golgin B1)
- RTTN (rotatin)
- PMEPA1 (prostate transmembrane protein, androgen induced 1)
- PDIA3 (protein disulfide isomerase family A member 3)
- PRKCI (protein kinase C iota)
- ITGB1 (integrin subunit beta 1)
- CSNK1A1 (casein kinase 1 alpha 1)

Decreased expression (100):
HSPA5, GAPDH, TMSB10, VIM, TMSB4X, DLG1, TM4SF1, PTMA, TPT1, AHNAK, CD44, RPL35A, EHBP1, EIF1, APP, ACTG1, RPS24, RPS8, SCD, NFAT5, RPS27A, SRGAP1, RPL12, RPL23, SMURF2,
TXNRD1, EREG, ARHGAP5, LOC112694756, NPM1, RPL26, KDM3A, RACK1, PGK1, RPLP0, EIF4A1, ZNF217, MT1X, NAP1L1, GARS1, TMEM123, RPL19, SLC25A36, RPLP1, ERRFI1, MYOF, SRGN, EPHA4, GNAS, ARL6IP1,
TRIO, RPL7A, SEMA3C, CANX, CAVIN1, USP34, RPL8, RPL17-C18orf32, KLF6, RPS25, SERPINB9, STK17A, RPL38, RPL4, PTPRF, BZW1, FTL, NPR2, S100A10, SOD2, TFRC, RPL18, RPS21, RPL37, RPS23,
RPL37A, RPS13, ZDHHC14, RPL11, RPL5, NEK10, EFNA5, RSL1D1, IL1RAPL1, NAMPT, VDAC1, ASAP1, NAV2, HSP90AB1, RPL34, WDR45B, CDK13, RPS16, ANXA1, RPL27A, RPL31, RPL6, RPS20, MAP1LC3B, DENND1A
